Organism: Homo sapiens
Source: Enrichr library LINCS L1000 Chem Pert
Set type: genes differentially expressed after treatment with a drug or compound
Resource: https://clue.io/

Up-regulated or higher (110):
- ABCA5 (ATP binding cassette subfamily A member 5)
- ACKR3 (atypical chemokine receptor 3)
- ADD3 (adducin 3)
- ADM (adrenomedullin)
- AKR1C1 (aldo-keto reductase family 1 member C1)
- ALDOC (aldolase, fructose-bisphosphate C)
- ANKRD10 (ankyrin repeat domain 10)
- ANXA3 (annexin A3)
- ANXA4 (annexin A4)
- ASAH1 (N-acylsphingosine amidohydrolase 1)
- ASAP2 (ArfGAP with SH3 domain, ankyrin repeat and PH domain 2)
- ASS1 (argininosuccinate synthase 1)
- ATF3 (activating transcription factor 3)
- ATP2B1 (ATPase plasma membrane Ca2+ transporting 1)
- BNIP3 (BCL2 interacting protein 3)
- BNIP3L (BCL2 interacting protein 3 like)
- BTBD3 (BTB domain containing 3)
- BTG1 (BTG anti-proliferation factor 1)
- CD59 (CD59 molecule (CD59 blood group))
- CDKN1A (cyclin dependent kinase inhibitor 1A)
- CHI3L1 (chitinase 3 like 1)
- CHMP2A (charged multivesicular body protein 2A)
- CLIC5 (CLIC family member 5)
- CLU (clusterin)
- CRABP2 (cellular retinoic acid binding protein 2)
- CXADR (CXADR cell adhesion molecule)
- CYP1B1 (cytochrome P450 family 1 subfamily B member 1)
- DDX3Y (DEAD-box helicase 3 Y-linked)
- DSP (desmoplakin)
- DUSP10 (dual specificity phosphatase 10)
- EFNA1 (ephrin A1)
- EIF1AY (eukaryotic translation initiation factor 1A Y-linked)
- FBXO21 (F-box protein 21)
- FKBP1B (FKBP prolyl isomerase 1B)
- G6PD (glucose-6-phosphate dehydrogenase)
- GNA15 (G protein subunit alpha 15)
- GPM6B (glycoprotein M6B)
- GPNMB (glycoprotein nmb)
- GPR137B (G protein-coupled receptor 137B)
- GRAMD2B (GRAM domain containing 2B)
- GSN (gelsolin)
- GSTA4 (glutathione S-transferase alpha 4)
- H1-2 (H1.2 linker histone, cluster member)
- H2AC25 (H2A clustered histone 25)
- H2AC6 (H2A clustered histone 6)
- H2BC21 (H2B clustered histone 21)
- H2BC5 (H2B clustered histone 5)
- HBP1 (HMG-box transcription factor 1)
- HMOX1 (heme oxygenase 1)
- ID4 (inhibitor of DNA binding 4)
- IFI27 (interferon alpha inducible protein 27)
- IFI44L (interferon induced protein 44 like)
- IFI6 (interferon alpha inducible protein 6)
- IGF2R (insulin like growth factor 2 receptor)
- INPP5F (inositol polyphosphate-5-phosphatase F)
- INSIG1 (insulin induced gene 1)
- ISG15 (ISG15 ubiquitin like modifier)
- KLF5 (KLF transcription factor 5)
- KLHL24 (kelch like family member 24)
- KLK5 (kallikrein related peptidase 5)
- KRT23 (keratin 23)
- KRT5 (keratin 5)
- LAMP2 (lysosome associated membrane protein 2)
- LCN2 (lipocalin 2)
- MGST3 (microsomal glutathione S-transferase 3)
- MMP7 (matrix metallopeptidase 7)
- MSMO1 (methylsterol monooxygenase 1)
- MT1X (metallothionein 1X)
- MVP (major vault protein)
- NPC2 (NPC intracellular cholesterol transporter 2)
- NPIPB3 (nuclear pore complex interacting protein family member B3)
- NPTX2 (neuronal pentraxin 2)
- NQO1 (NAD(P)H quinone dehydrogenase 1)
- PBXIP1 (PBX homeobox interacting protein 1)
- PILRB (paired immunoglobin like type 2 receptor beta)
- PLEKHB1 (pleckstrin homology domain containing B1)
- PRAF2 (PRA1 domain family member 2)
- PROM1 (prominin 1)
- PRSS23 (serine protease 23)
- PTCH1 (patched 1)
- PYCARD (PYD and CARD domain containing)
- RAB40B (RAB40B, member RAS oncogene family)
- RAB4A (RAB4A, member RAS oncogene family)
- RPS4Y1 (ribosomal protein S4 Y-linked 1)
- RRAGC (Ras related GTP binding C)
- RSRP1 (arginine and serine rich protein 1)
- SAT1 (spermidine/spermine N1-acetyltransferase 1)
- SCD (stearoyl-CoA desaturase)
- SLC30A1 (solute carrier family 30 member 1)
- SQSTM1 (sequestosome 1)
- SRSF11 (serine and arginine rich splicing factor 11)
- ST6GALNAC5 (ST6 N-acetylgalactosaminide alpha-2,6-sialyltransferase 5)
- STOM (stomatin)
- STXBP1 (syntaxin binding protein 1)
- SULT1A1 (sulfotransferase family 1A member 1)
- TCFL5 (transcription factor like 5)
- TMEM45A (transmembrane protein 45A)
- TPST2 (tyrosylprotein sulfotransferase 2)
- TRIM2 (tripartite motif containing 2)
- TSPAN31 (tetraspanin 31)
- TTC3 (tetratricopeptide repeat domain 3)
- TUBA1A (tubulin alpha 1a)
- TUSC3 (tumor suppressor candidate 3)
- UGCG (UDP-glucose ceramide glucosyltransferase)
- VTCN1 (V-set domain containing T cell activation inhibitor 1)
- VWA5A (von Willebrand factor A domain containing 5A)
- WDR19 (WD repeat domain 19)
- WDTC1 (WD and tetratricopeptide repeats 1)
- WIPI1 (WD repeat domain, phosphoinositide interacting 1)
- YPEL5 (yippee like 5)

Down-regulated or lower (71):
ANP32E, AQP3, ARHGDIB, ASF1A, AURKA, BIRC5, C7, CCDC86, CCL19, CCNA2, CCNB1, CCR2, CD27, CDC123, CDC25A, CDC6, CDCA3, CEP55, CHEK1, CTNNAL1, CYC1, DDX39A, EDEM1, EXOSC4, FEN1,
FOSL1, FOXM1, GINS1, HLA-DQA1, HLA-DQB1, HMGB2, HPRT1, HSPB8, IFRD2, IGHM, IGKV3-20, LDHB, LMNB1, LOXL1, MAL, MCM10, MCM2, MCM6, MRPL3, NPM3, ODC1, OIP5, P2RX5, PBK, PDSS1,
PLAC8, PLK1, PTGS2, RANBP1, RFC2, RFC3, RGS2, RRM2, RUVBL1, SRM, SUV39H1, THAP11, TMEM176B, TMPO, TPX2, TRIP13, TSPAN4, TSPAN8, UBE2C, UCHL5, UMPS

Set: LJP005 HT29 24H-NU-7441-10
